Gene list: imatinib (glivec) 123596 human GSE12211 sample 2518
Species: Homo sapiens
Database: Enrichr library Drug Perturbations from GEO
Study: GSE12211
Set type: genes differentially expressed after treatment with a drug or compound
Resource: http://www.ncbi.nlm.nih.gov/geo/

Up-regulated or higher (158):
EGR1, RPL31, RPS21, FXYD5, IER2, LYZ, PFDN5, DEFA3, PTPRO, RPLP1, RPLP0P6, GABARAP, EEF1B2, RPS13, RPL23A, RPL17, PABPC3, BTF3, RPL35A, RPL32, RPS20, HLA-C, SAT1, HOPX, HBA1,
TXNIP, MS4A3, HLA-A, CLEC2B, RPL13, RPS14P3, RPL13AP6, RPS4X, RPL3, RPS19, UXT, IRF1, RACK1, SORL1, JUND, FTL, B2M, CD37, RPS25, YPEL5, DDIT3, H2AC19, GOLGA8H, RPL39, DDIT4,
TENT5A, UFC1, RPL36, CD74, TKT, RPS23, RPL15, FAM117A, RPS15, RPL29, RPL18, RPS11, DAZAP2, SELL, NBPF10, RPS5, RGS2, TPSB2, PLAC8, SRGN, TMSB4X, RPL18AP3, S100A12, ATP5F1E, RPS3A,
RPS4Y1, UBC, RPS7, SERPINB1, UQCRB, SNHG32, RPS24, S100A8, EIF1, MAFF, RPS12, GLYR1, ZFP36L2, RPL13A, DUSP1, ELANE, RPL11, EEF1D, UBA52, BTG1, RPL26, RPL5, RPL27, POLR1D, RPL9,
PI4KAP1, HLA-E, S100A9, RPS27, EEF2, EIF4A2, EVI2B, MPO, RPL21, STK26, RPLP2, RPL10A, RPS27A, HSPA5, KIT, SPINK2, TPT1, CXCL8, NFKBIA, FAU, AZU1, RPL24, CFD, RPS26, EIF3E,
RPL36A, RLIM, EEF1G, RPL12, LAPTM5, NOP53, NSA2, NACA, ATF4, RPL30, RPS6, CPA3, CCNL1, HSD17B11, RPL28, LAPTM4A, RPL37, H3-3B, HLA-B, EIF3H, VIM, RPL22, RPS9, CXCR4, NBPF15,
RPL19, TYROBP, RPL7, PNRC1, NCOA4, RPS29, RPS2, SOX4

Down-regulated or lower (442):
ACAT1, ACTB, ACTR2, ACTR3, ADSL, AHCY, AHSA1, AKR1A1, AKR1B1, ALDOA, ANAPC5, ANP32B, ANXA1, ANXA2, AP2M1, AP2S1, ARF1, ARL2, ARPC1B, ARPC2, ATIC, ATP1B3, ATP5F1A, ATP5F1B, ATP5F1C,
ATP5MC1, ATP5MC3, ATP5MF, ATP5MJ, ATP5PB, ATP5PD, ATP5PF, ATRAID, AURKAIP1, BANF1, BEX3, BLOC1S5, BZW2, C1QBP, CALM2, CAP1, CAPZA1, CASP3, CBX3, CCT2, CCT3, CCT4, CCT5, CCT7, CCT8,
CD63, CDK2AP1, CDK4, CENPU, CFAP20, CFL1, CHCHD2, CKS1B, CKS2, CLC, CLIC1, CLTC, COPS3, CORO1A, COX5A, COX5B, COX6A1, COX6C, COX7A2, COX7B, COX8A, CRIP1, CTNNBL1, CTSC, CYB5R3,
CYC1, CYCS, CYTL1, DAD1, DBI, DCTPP1, DCXR, DDOST, DDX1, DDX39A, DDX39B, DEK, DHRS9, DHX15, DNAJA1, DNAJC9, DNMT1, DRG1, DSTN, DTL, DUT, DYNLL1, ECHS1, EEF1A1, EIF3CL,
EIF3L, EIF4A1, EIF4A3, EIF4G2, EIF5A, ELAVL1, EMP3, ENO1, ERH, ETFA, FABP5, FBL, FBXO7, FCER1A, FDFT1, FEN1, FIBP, FKBP11, FKBP3, GAPDH, GARS1, GGCT, GGH, GHITM, GINS1,
GINS2, GLO1, GLRX5, GMNN, GNAS, GOT2, GSTO1, GSTP1, GTF2IP1, GTF3A, GUSB, H2AZ1, H2AZ2, H3P6, H4C3, HADHB, HAT1, HBB, HBD, HDAC1, HLA-DRA, HLA-DRB1, HMGB1, HMGB2, HMGN1,
HMGN2, HMGN3, HNRNPA1P10, HNRNPA2B1, HNRNPA3, HNRNPAB, HNRNPC, HNRNPD, HNRNPK, HNRNPM, HNRNPR, HNRNPU, HPRT1, HSD17B10, HSP90AA1, HSP90AB1, HSPA8, HSPD1, HSPE1, IARS1, IDH2, IFITM1, ILF2, IMPDH2, ITM2A,
KARS1, LAPTM4B, LBR, LCP1, LDHA, LDHB, LGALS1, LOC728825, LRRC59, LSM3, LSM7, MAGED1, MCM2, MCM3, MCM5, MCM6, MCM7, MDH1, MDH2, MEA1, MEST, MIF, MIR1244-3, MLH1, MORF4L1,
MORF4L2, MRPL15, MRPL18, MRPL23, MRPL3, MRPS35, MT2A, MTCH2, MTHFD1, MTHFD2, MYC, MZT2A, NAE1, NARS1, NASP, NDUFA1, NDUFA13, NDUFAB1, NDUFB11, NDUFB2, NDUFB3, NDUFB4, NDUFB6, NDUFB8, NDUFC1,
NDUFC2, NDUFS3, NDUFS6, NDUFV1, NDUFV2, NHP2, NME1, NME1-NME2, NONO, NOP10, NOP56, NPM1, NUCKS1, NUCLEOLIN, NUP43, NUTF2, OAT, OAZ1, ODC1, P4HB, PAICS, PARK7, PARP1, PCBP1, PCCB,
PCLAF, PCNA, PDHB, PDIA3, PDIA6, PDLIM1, PEBP1, PFAS, PFN1, PGAM1, PGK1, PHB2, PIM1, PITPNB, PLP2, POLR2E, POLR2G, POLR2I, POLR2L, PPA1, PPA2, PPIA, PPIB, PPP1CA, PPP1CC,
PPP1R14B, PPP2CA, PRDX1, PRDX3, PRDX4, PRDX6, PRG2, PRMT1, PRPF19, PSMA1, PSMA3, PSMA5, PSMA6, PSMA7, PSMB1, PSMB2, PSMB3, PSMB4, PSMB5, PSMB6, PSMC1, PSMC5, PSMD14, PSMD2, PSMD8,
PTBP1, PTGES3, PTMA, PTMAP5, PTP4A2, PTTG1, QDPR, RAB11A, RAB5IF, RAB8A, RAC1, RAN, RANBP1, RAP1B, RBBP7, RBMX, RBX1, REXO2, RFC4, RNASE2, RPA1, RPA3, RPL10, RPL23, RPL4,
RPL8, RPN2, RPS17, RPS18, RPS27L, RPSA, RRM1, RRM2, RUVBL2, S100A10, S100A4, S100A6, SAE1, SAMM50, SEC11A, SEC31B, SEC61B, SEC61G, SERBP1, SERF2, SET, SF3B5, SLBP, SLC25A3, SLC25A5,
SLC39A14, SLIRP, SNRNP25, SNRPA, SNRPB, SNRPD1, SNRPD2, SNRPD3, SNRPE, SNRPF, SNRPG, SOCS2, SOD1, SPCS1, SPCS2P4, SPCS3, SRI, SRM, SRP14, SRP9, SRPRB, SRSF1, SRSF2, SRSF3, SRSF5,
SRSF9, SSR2, STARD7, SUB1, SUMO2, SUPT16H, TAGLN2, TCEA1, TFDP1, TFRC, TIMM13, TIMM8B, TMA7, TMED9, TMEM126B, TMEM258, TMSB10, TOMM6, TPI1, TRA2B, TRAP1, TRMT112, TRMT5, TSPO, TST,
TUBA1B, TUBA1C, TUBB, TUBB4B, TUBB6, TUFM, TXN, TXNL1, TXNL4A, TYMS, U2AF1, UBA1, UBA2, UBE2C, UBE2N, UBL5, UCP2, UGP2, UNG, UQCR10, UQCR11, UQCRC1, UQCRC2, UQCRFS1, UQCRH,
UQCRQ, UROD, USP1, VDAC3, VPS26A, VPS35, WDR12, XPO1, XRCC5, XRCC6, YARS1, YBX1, YWHAB, YWHAE, YWHAQ, ZNF207, ZWINT
